Organism: Mus musculus
Source: Enrichr library SysMyo Muscle Gene Sets
Set type: genes differentially expressed in disease samples or models against controls
Resource: http://sys-myo.rhcloud.com/

Down-regulated or lower (110):
- Cenpa (centromere protein A)
- Sox7 (SRY (sex determining region Y)-box 7)
- Sh3kbp1 (SH3-domain kinase binding protein 1)
- Col8a1 (collagen, type VIII, alpha 1)
- Fbxo5 (F-box protein 5)
- Tspan2 (tetraspanin 2)
- Rassf3 (Ras association (RalGDS/AF-6) domain family member 3)
- Gpc6 (glypican 6)
- Gpr22 (G protein-coupled receptor 22)
- Ogn (osteoglycin)
- Ccdc141 (coiled-coil domain containing 141)
- Stmn2 (stathmin-like 2)
- Cd209g (CD209g antigen)
- Ecrg4 (ECRG4 augurin precursor)
- Hccs (holocytochrome c synthetase)
- Ptprm (protein tyrosine phosphatase receptor type M)
- Smpx (small muscle protein, X-linked)
- Mpped2 (metallophosphoesterase domain containing 2)
- Smpdl3a (sphingomyelin phosphodiesterase, acid-like 3A)
- Sema3c (sema domain, immunoglobulin domain (Ig), short basic domain, secreted, (semaphorin) 3C)
- Itih5 (inter-alpha-trypsin inhibitor, heavy chain 5)
- Aqp7 (aquaporin 7)
- Wnt5a (WNT family member 5A)
- Nnat (neuronatin)
- Pcsk6 (proprotein convertase subtilisin/kexin type 6)
- Mrpl18 (mitochondrial ribosomal protein L18)
- Col14a1 (collagen, type XIV, alpha 1)
- Aplnr (apelin receptor)
- Frzb (frizzled-related protein)
- Krt222 (keratin 222)
- Fmod (fibromodulin)
- Cpeb3 (cytoplasmic polyadenylation element binding protein 3)
- Igf2 (insulin-like growth factor 2)
- Tagln (transgelin)
- Tet1 (tet methylcytosine dioxygenase 1)
- Sybu (syntabulin (syntaxin-interacting))
- Dipk2a (divergent protein kinase domain 2A)
- Gulp1 (GULP, engulfment adaptor PTB domain containing 1)
- Itm2a (integral membrane protein 2A)
- Fat4 (FAT atypical cadherin 4)
- Ehbp1 (EH domain binding protein 1)
- Pwwp3b (PWWP domain containing 3B)
- Slc16a7 (solute carrier family 16 (monocarboxylic acid transporters), member 7)
- Ak4 (adenylate kinase 4)
- Fap (fibroblast activation protein)
- Scube2 (signal peptide, CUB domain, EGF-like 2)
- Magi3 (membrane associated guanylate kinase, WW and PDZ domain containing 3)
- Ano4 (anoctamin 4)
- Qki (quaking, KH domain containing RNA binding)
- Tuba4a (tubulin, alpha 4A)
- Hk2 (hexokinase 2)
- Syde2 (synapse defective 1, Rho GTPase, homolog 2 (C. elegans))
- Efnb3 (ephrin B3)
- Tspan3 (tetraspanin 3)
- Il17d (interleukin 17D)
- Dnajb14 (DnaJ heat shock protein family (Hsp40) member B14)
- Mme (membrane metallo endopeptidase)
- Arhgap18 (Rho GTPase activating protein 18)
- Vav3 (vav guanine nucleotide exchange factor 3)
- Tspan12 (tetraspanin 12)
- Tcim (transcriptional and immune response regulator)
- Tmem65 (transmembrane protein 65)
- Penk (preproenkephalin)
- Hacd1 (3-hydroxyacyl-CoA dehydratase 1)
- Gas2l3 (growth arrest-specific 2 like 3)
- Qpct (glutaminyl-peptide cyclotransferase (glutaminyl cyclase))
- Aspn (asporin)
- Fcrl2 (Fc receptor like 2)
- Ntf3 (neurotrophin 3)
- Susd5 (sushi domain containing 5)
- Retnla (resistin like alpha)
- Stk26 (serine/threonine kinase 26)
- Prkaa2 (protein kinase, AMP-activated, alpha 2 catalytic subunit)
- Aqp1 (aquaporin 1)
- Itga8 (integrin alpha 8)
- Mtres1 (mitochondrial transcription rescue factor 1)
- Acta2 (actin alpha 2, smooth muscle, aorta)
- Ttll1 (tubulin tyrosine ligase-like 1)
- Cavin2 (caveolae associated 2)
- Ca3 (carbonic anhydrase 3)
- Zfp606 (zinc finger protein 606)
- Myh7b (myosin, heavy chain 7B, cardiac muscle, beta)
- Pgm5 (phosphoglucomutase 5)
- Rpa3 (replication protein A3)
- Ecm2 (extracellular matrix protein 2, female organ and adipocyte specific)
- Fsd2 (fibronectin type III and SPRY domain containing 2)
- Tnni3k (TNNI3 interacting kinase)
- Cpxm1 (carboxypeptidase X, M14 family member 1)
- Eif4e (eukaryotic translation initiation factor 4E)
- Paqr9 (progestin and adipoQ receptor family member IX)
- Nrep (neuronal regeneration related protein)
- Lama2 (laminin, alpha 2)
- Hmcn1 (hemicentin 1)
- Trak2 (trafficking protein, kinesin binding 2)
- Klhdc8a (kelch domain containing 8A)
- Kitl (kit ligand)
- Lepr (leptin receptor)
- Cabcoco1 (ciliary associated calcium binding coiled-coil 1)
- Nckap5 (NCK-associated protein 5)
- Fblim1 (filamin binding LIM protein 1)
- Adipoq (adiponectin, C1Q and collagen domain containing)
- Plxdc2 (plexin domain containing 2)
- Epyc (epiphycan)
- Homer2 (homer scaffolding protein 2)
- Mitf (melanogenesis associated transcription factor)
- Fbln5 (fibulin 5)
- Zfp827 (zinc finger protein 827)
- BC004004 (cDNA sequence BC004004)
- Casq2 (calsequestrin 2)
- Nr3c1 (nuclear receptor subfamily 3, group C, member 1)

Set: MGS786 Murine age14wk myocardium LPS treat v WT GSE44363
Study: GSE44363
